Organism: Mus musculus
Source: Enrichr library Gene Perturbations from GEO
Set type: genes differentially expressed after knockdown, knockout, mutation or overexpression of the named gene
Resource: http://www.ncbi.nlm.nih.gov/geo/

Up-regulated or higher (299):
2010204K13Rik, 2210418O10Rik, 4833420G17Rik, 6720475J19Rik, A930012O16Rik, AA517631, Abhd14b, Abhd3, Ackr5, Acp5, Actl6b, Adam1a, Adipoq, Adrb1, Agrn, Aldoart2, Alox15, Alpk2, Amy1, Amy2a4, Anxa9, Arr3, Asns, Asprv1, Atp6v1b1,
Atxn7l1, Bbc3, BC003883, BC016579, Bcl2l15, Bst1, Btc, Bub1, C3, C4b, C4bp-ps1, C78282, C79015, Ca5b, Calca, Cckar, Ccl21a, Ccl27b, Cd177, Cd209e, Cfd, Cfi, Ch25h, Chil3, Chrnb2,
Cib1, Cidea, Cidec, Cldn14, Clec4a2, Cnbd2, Col11a2, Col7a1, Cpa5, Cpn2, Crisp1, Crxos, Crym, Csf3r, Cst9, Ctnnd1, Cutal, Ahrr, Cyp26a1, Cyp2e1, Cyp2j6, Cyp4a12a, D1Ertd259e, D430019H16Rik, Defb9,
Dema1, Dennd2d, Dkk1, Dlc1, Dlk1, Dlx1, Dlx6, Dnph1, Dock8, Dok5, E230006M18Rik, Edem2, Edn2, Eps8l1, Esrrb, Fabp4, Fam167b, Fam193b, Fam227b, Fastk, Fbln2, Fbln7, Fetub, Fgb, Fgd2,
Figla, Flt3l, Foxj1, Foxq1, FUT10, Fut9, Fv1, Galc, Gas7, Gbp8, Ggnbp1, Glra4, Gltp, Glycam1, GM10083, Gm14326, Gm14419, GM19831, Gpr15lg, Gpr31b, Gpr35, Gpsm3, Gypc, H2-L, H2-Q6,
H2-Q7, Hdc, Hmga1b, Hoxb7, Hoxc5, Hp, Hspb3, Htr2b, Hypk, Igfbp1, Igkv6-20, Ikzf1, Irf7, Itgam, Jag1, Kazn, Kcnc4, Kcnd1, Kcnk4, Kif18a, Kif4, Kifc2, Klk1b9, Klk8, Klra8,
Krt7, Krtap15-1, Lama3, Lce3a, Lcn2, Leng8, Lgals4, Lmo2, Lpar3, Lpar4, Ltf, Ly6g6c, Mad1l1, Magi1, Gckr, Mat1a, Mcf2, Meg3, Meig1, Metap1d, Mmp11, Mnd1, Mos, Moxd1, Mpp2,
Mpst, Ms4a10, Muc15, Mup7, Myb, Naip1, Neat1, Neurod6, Ninj2, Nkx3-1, Nlgn2, Nlrp5, Nopchap1, Npffr2, Nptx2, Nrbp2, Nrgn, Nt5el, Nudt6, Nxph1, Oasl1, Opn1mw, Or55b4, Or5p57, Mia, Otor,
P2ry4, P3h3, Pbp2, Pcdhb5, Pcp4l1, Pisd, Pisd-ps3, Pkib, Plac8, Pon3, Ppard, Ppbp, Ppp4r3a, Pradc1, Prkaca, Prph2, Prph, Prr15, Prss22, Psca, Psma5-ps, Ptpn20, Rad9b, Rec8, Rgl2, Rgs20,
Rhbdf1, Rictor, Ripply3, Rnase2b, Rnd2, Rnf207, Ror1, Rpl17, Rprd2, Rprm, Rps19-ps3, Rtkn2, Scube2, Sdc4, Serpinb1b, Sh3bp1, Shfl, Slc12a4, Slc22a29, Slc25a42, Slc30a2, Slc5a4b, Slc8a3, Slfn1, Slfn3,
Smg6, Snhg11, Spns2, Sstr2, Stard6, Stk35, Susd2, Syn3, Tac1, Taf7, Tcstv1a, Tcte2, Tex15, Tfap2d, Tgif2lx1, Th, Tie1, Timm8a2, Tle1, Tle2, Tm6sf2, Tmc4, Tmem260, Tmem87a, Tmem94,
Tnfaip3, Tnfrsf23, Tnfrsf25, Trem1, Trib2, Trim3, Tspan32, Ttc36, Ube2c, Ube2l6, Ufsp1, Upk1a, Vamp2, Vasp, Vax2, Wfdc2, Xlr3b, Xlr4c, Xylt2, Zfp287, Zfp354c, Zswim9

Down-regulated or lower (301):
2310031A07Rik 2700079J08Rik 2810043O03Rik 2810408M09RIK 2900097C17RIK 6430706D22Rik Aadat Abca1 Abcb11 Abcb1b Abhd1 Acta1 Actc1 Actn3 Ada Adam24 Adcy7 Adgrd1 Adgre5 Agrp Agtr2 Akr1c14 Ambp Aox3 Apln
Apod Ar Arhgap4 Dok1 Asb12 Asb14 Asb5 Aspn Avil Bdkrb1 Bpifb5 C1galt1 C77405 C78444 C78878 Capn6 Capza3 Cavin4 Cbx7 Ccdc136 Ccn2 Ccn5 Cd163 Cd200r1 Cd3g
Cd55b Cd59a Cdh3 Cep250 Chl1 Chst7 Cklf Clec4d Clic4 Comp Cox17 Crb1 Csmd1 Csnk2a1 Ctla2b Cxcl1 Cxcl2 Cxcr5 Cyp2c38 Cyp2j13 D13Ertd205e D7Ertd143e D9Ertd720e Dbil5 Dcn
Defa15 Dnm3os Dpep1 Dppa4 Dpt DXErtd223e Edn3 Elovl2 En2 Epyc Erdr1x Evi2a Exosc8 Eya2 F13a1 Fam174b Fbn1 Fbp2 Fmod Folh1 Folr1 Gbp4 Gdf2 Gdpd3 Gimap6
Glipr1l2 Glra3 Gm10401 GM19586 Gm3579 Gm5589 Gm7536 Gp2 Gpnmb Gpr45 Gstm6 Gzma H2-Q2 Hcls1 Hdac9 Hebp1 Hjurp Hmgb4 Hoxb13 Hoxd4 Hsd17b11 Hspa5 Htr3a Ifit1 Igfbp6
Ighg1 Ighv1-72 Ikbip Il1r2 Inca1 Iqgap2 Irak4 Irf4 Irx3 Irx4 Isyna1 Itih2 Itm2a Kcnj12 Kcnj3 Kera Klk7 Lama2 Lgr6 Lims2 LOC100047957 LOC100505009 Lrat Lrp6 Lum
Ly6g6d Lyz1 Lyz2 Magea4 Matn4 Meox1 Mios Mixl1 Mmp2 Mmp3 Mob3b Ms4a4d Ms4a6b Ms4a6c Msc Msln Mtfr2 Myl1 Myl10 Mylpf Myot Myoz2 Nat3 Neto1 Nhlh1
Niban1 Nkapl Nog Npas1 Npy1r Odad1 Olig1 Omd Opn1sw Or10a4 Oscar P2ry14 Pank3 Pax5 Pde1c Phkg1 Pi16 Pip4k2b Pkhd1 Pkig Plekhf1 Pln Pmaip1 Pmel Pomc
Popdc2 Ppara Ppp1r17 Prg4 Prkg1 Prl7c1 Prop1 Prr5 Ptgdr2 Ptger2 Pttg1 Pttg1ip Pvalb Rab27a Rab6b Raet1a Rdm1 Rem1 Rgcc Rnase4 Rpa3 Rpl3l Rsad2 S100a8 S100a9
Scn1a Sec16b Sema3c Serpina1a Serpina1c Serpini2 Sfrp2 Sgcg Spp1 Sh2d1a Slc10a6 Slc15a5 Slc22a3 Slc26a4 Slc26a7 Slc2a9 Slc38a1 Slc52a3 Slc5a8 Slc6a20a Smad9 Spin4 Spink4 Spmip10 Spock1
Srrm4 Srst Sst Stab2 Stk17b Sult1c1 Sval1 Sval2 Svs3a Tac4 Tas1r1 Tax1bp1 Tcap Tceanc2 Tcfl5 Tenm3 Tes3-ps Tfec Tgm1 Thbs2 Themis2 Tmem45a Tmprss11d Tmprss5 Tnfrsf10b
Tnfsf8 Tnnc2 Tnni1 Tnnt3 Traf1 Trap1a Trf Trh Trim17 Tyr Tyrp1 Ubd Ube2t Upk3a Upp2 Usp9y Vmn1r54 Zbtb16 Zfp296 Zfp39 Zfp81 Zfp92 Zfy2 Zic3 Zp2
Zscan2

Gene set: Vax2 KO mouse GSE19626 sample 2371
Study: GSE19626
